Testosterone-Propionate
Homo sapiens, Enrichr library LINCS L1000 Chem Pert Consensus Sigs

Set type: genes differentially expressed after treatment with a drug or compound
Resource: https://maayanlab.cloud/sigcom-lincs/#/Download

Up-regulated or higher (246):
NT5E, WDR91, EFEMP1, CFI, ABCC1, CD59, ID3, CD37, BASP1, SNAP25, MDK, DHRS9, TCN1, FLT1, LARP1, PLPPR4, STXBP6, PDE4B, SERPINB3, PTK2, SEC14L1, PLCE1, MAP2K1, ESM1, MALL,
UTP3, MMP12, ANGPT2, RHCG, SMAD3, SPINT2, COXFA4L2, TFPI2, ELOVL5, CPM, FXYD5, PLPP3, EAPP, UCP2, KLK7, SOX4, EREG, MATN2, LY6D, CALB1, MUC16, TACSTD2, MAP4K4, STX16, MID1,
LTF, PTGER2, RAI14, PAX5, SLC2A5, CNOT4, FKBP5, DMD, DPEP1, MSLN, PRPF6, CDC42EP3, POLR1C, NEFM, GRB7, FAM193A, CCL17, DIRAS3, BBOX1, CA2, SPRED2, PGAM1, PENK, KRT15, RGS4,
KLK10, SLC2A1, GJA1, XBP1, RC3H2, KRT6A, KRT5, CXCL2, SLC15A2, PDCD4, CSF2RB, ZNF274, AREG, ADAMTS1, NRN1, DGKA, CDH5, CD27, ITPKB, NDRG1, MAGEA3, KCNJ15, ARHGDIB, CLCA4, SLC48A1,
CA12, ADD3, GM2A, HK1, ZNF395, CRYBG1, ENPEP, SYNGR2, VEGFA, CLTB, CAPN3, DEPTOR, BAZ1A, SOX17, RUBCNL, TP63, ZNF185, NSDHL, ARMCX6, MAGEA6, TP53I3, EEF1D, SYNJ1, ALDH5A1, TNC,
SCEL, ADGRL4, USP6NL, PDLIM4, WFDC2, CD74, FRMD4B, GID8, PLA2G4A, ALOX15B, SDC4, STN1, YTHDF1, SEMA3F, TARBP1, RNF128, PUF60, CNR1, HILPDA, CHL1, MPZL2, RPL36AL, ITGA6, RORA, PFKFB3,
GPER1, CYP4B1, PIK3CA, AUTS2, CH25H, EYA2, SH3YL1, CDH6, MAL, PPDPF, ALCAM, PEX6, UQCRB, BCL2A1, RREB1, EMX2, PSMD4, IGBP1, CST1, EIF3D, ATF5, COMT, ST3GAL5, SCML1, STEAP1B,
PTPRF, PI3, CHAC1, LTBP2, PHLDA1, PPP1R16B, CEACAM1, PPP2R3C, GPI, HIGD2A, CHN1, CXCL6, CD40, MSMB, FSCN1, RGL2, DUSP2, KRT6B, PKM, EIF3E, KLK8, LOXL2, IL1B, BMP7, FGFR3,
RFTN1, LAMB1, KCNN4, WDR26, GADD45B, PRAME, KRT13, PACSIN3, FABP6, AQP1, LGALS9, HMGA1, PLSCR3, PASK, CAPNS1, PRKCSH, RRS1, ZBTB16, AHNAK2, MGLL, AQP3, LPAR1, OXA1L, MECOM, UGT2B28,
CSNK2A2, MNS1, IGLL1, PXN, RPS27L, CEACAM8, RAPGEF2, GSTP1, PLAT, COPS2, KLHL2, RNF167, GAR1, PLAU, EDN3, MET, LAPTM4B, KRT14, TGFBR2, STOM, CAST

Down-regulated or lower (247):
SOX11 PIP CCR1 EPB41L4B XYLT1 DNAJC12 AKR1C1 ABHD3 RIN2 ENPP1 CCL5 PDE3B ELN CST3 CPVL PNMA8A SLC25A24 GDPD5 SUB1 TUBB2A PLAC8 MAP7 TMEM45A NR0B1 AKR7A3
KDSR RBP4 FHL1 WFDC1 HYAL1 GAS1 LYZ MXRA7 MOCOS PLAAT4 VTCN1 LGALS4 NFATC3 TUFT1 TAGLN CRABP1 CHRDL1 CORO1A KLRD1 TFF3 TOX3 BEX1 C4BPB DPYSL3 TNNC1
HSPB7 LIMA1 LIMCH1 ASPN SCD5 DICER1 LCK TMSB15A DAPK1 TSPAN8 DEGS1 HNMT HNRNPL PPIF SFRP4 ABHD6 IMPA2 GSTM3 DHRS2 ATP2A3 RAB32 IL7R PROM1 TSPAN1 ZNF160
MYL9 CADM1 PEG3 NCAM1 IFI30 MSL2 TFF2 LUM PDLIM3 TM4SF1 POSTN ACTG2 ID2 MUC13 DSE HELLS DSTN GRK5 RARRES2 KLF6 IFI6 CRYAB STK26 AGAP1 MN1
PLA2G2A OSBPL8 KIF5C TMEM158 TIMM22 RTN1 CD36 BST2 AOC1 SIRT1 TFAM MB RAP1GAP OPHN1 SERPINF1 MMP2 DIXDC1 CYP1B1 CASP2 ETS1 AMIGO2 GPNMB ITGA4 CASD1 PERP
GLS STX3 GSTA4 HACD1 BMP4 STK38L RTN2 MLPH KCTD14 CRK NTS OPTN RAB11FIP1 PTS FXYD6 CES1 KCNS3 MAOB SLC16A6 IGFBP1 ADH1B DCLK1 CTSC EIF5A SSBP2
ANOS1 MRPS16 ISG15 PPP3R1 FEZ1 LMCD1 CXCR4 GLO1 FST CD8A AKR1B10 C2CD5 NSMF MTMR11 HSD17B6 SIX1 NAV3 GABBR1 SLC5A6 IL32 PBX1 HSPE1 HERC5 SRC PLIN1
TYROBP GATA6 GPX2 STEAP1 TBX3 CPB1 CCN3 NUTF2 ST6GALNAC5 ADIPOQ COL10A1 ATP8B1 PHYH SPON1 CILP NPTXR PEG10 KLRK1 METRN HOXC6 GSTT1 PLAAT3 KLHL21 THBS2 HOXC10
DPYSL2 ASPH MAN2A1 FMO2 IFIT1 CPS1 AKR1C3 STK39 TMC5 DUSP5 AZGP1 AKR1C2 AGR2 RAB40B DLK1 SOX9 STON1 SNX7 NLGN4X SPP1 MYH11 AOX1 CCN2 SLC24A3 PTPRN2
IL13RA2 MLEC TTC39A ADA ACAA2 CRIP1 S100A4 AKAP7 SOWAHC COX7A1 SLC39A6 CEMIP2 SIRT3 PRDX2 CGA PMP22 BAMBI PTGIS ARMCX2 FBLN2 ITGAE PRKCB
